S-Adenosyl-L-methionine (disulfate tosylate)_AN3 CA
Homo sapiens, Harmonizome dataset Tahoe Therapeutics Tahoe 100M Perturbation Atlas

S-Adenosyl-L-methionine (disulfate tosylate) perturbation in AN3 CA cell line (Tahoe Therapeutics)

Set type: drug perturbation
Association: gene-drug perturbation associations by differential expression of gene following drug perturbation
Measurement: gene expression by RNA-seq

Increased expression (100):
PDE4D, PRKG1, HMGA2, HNRNPH1, CTBP2, TRIO, ARID1B, ZFAND3, USP9X, NIPBL, PDE10A, GSE1, DENND1A, IGF2R, AGAP1, NPM1, FGFR1, OGA, EZH2, TEAD1, NFIB, PPP6R3, NFAT5, CADM2, FAF1,
FBXL7, NCOR2, EEF1A1, MYOF, ERC1, RANBP17, HNRNPA2B1, RAB7A, CUX1, ZFHX3, CRIM1, SBF2, MACF1, AHNAK, LARGE1, SENP6, GMDS, FOXN3, RERE, KDM6A, DOCK1, ARL15, ARB2A, CAMTA1, DOCK3,
FMNL2, ATRX, KDM4B, VCL, DYNC1H1, ANO6, TCF12, FUS, SOX6, TTC28, HUWE1, SPTAN1, INTS6, ANKRD11, CCNY, KAZN, ARIH1, TNRC18, NFIA, E2F3, PRELID2, SLMAP, UBR5, ZMIZ1, SMG1,
TFRC, MSRB3, DIP2C, RAPGEF6, TULP4, ZEB1, ZNF608, DSCAM, MCU, PARD3, ECT2, CENPE, PTK2, MSI2, RABGEF1, GFPT2, FNDC3B, EXOC4, CUL1, CMIP, HP1BP3, IPO7, HDAC8, CTIF, ATP11A

Decreased expression (100):
- MEST (mesoderm specific transcript)
- HSP90AB1 (heat shock protein 90 alpha family class B member 1)
- GAPDH (glyceraldehyde-3-phosphate dehydrogenase)
- PABPC1 (poly(A) binding protein cytoplasmic 1)
- RPS6 (ribosomal protein S6)
- ERO1A (endoplasmic reticulum oxidoreductase 1 alpha)
- FTH1 (ferritin heavy chain 1)
- IGF2 (insulin like growth factor 2)
- HSP90B1 (heat shock protein 90 beta family member 1)
- ID2 (inhibitor of DNA binding 2)
- PDIA3 (protein disulfide isomerase family A member 3)
- EGR1 (early growth response 1)
- HSP90AA1 (heat shock protein 90 alpha family class A member 1)
- ZFP36L1 (ZFP36 like 1 zinc finger CCCH-type)
- VIM (vimentin)
- EIF3A (eukaryotic translation initiation factor 3 subunit A)
- RPS2 (ribosomal protein S2)
- YBX1 (Y-box binding protein 1)
- POTEF (POTE ankyrin domain family member F)
- AKAP12 (A-kinase anchoring protein 12)
- ARID2 (AT-rich interaction domain 2)
- PFN1 (profilin 1)
- NAMPT (nicotinamide phosphoribosyltransferase)
- HSPA5 (heat shock protein family A (Hsp70) member 5)
- RTN4 (reticulon 4)
- SOX4 (SRY-box transcription factor 4)
- LDHA (lactate dehydrogenase A)
- TPM4 (tropomyosin 4)
- MAP4K5 (mitogen-activated protein kinase kinase kinase kinase 5)
- CALR (calreticulin)
- RNF145 (ring finger protein 145)
- GNAS (GNAS complex locus)
- DSTN (destrin, actin depolymerizing factor)
- PRRC2C (proline rich coiled-coil 2C)
- RBM39 (RNA binding motif protein 39)
- P4HA1 (prolyl 4-hydroxylase subunit alpha 1)
- TMEM41B (transmembrane protein 41B)
- MSN (moesin)
- ATP1B3 (ATPase Na+/K+ transporting subunit beta 3)
- MAP1LC3B (microtubule associated protein 1 light chain 3 beta)
- PTMA (prothymosin alpha)
- PPP3R1 (protein phosphatase 3 regulatory subunit B, alpha)
- B3GALT1 (beta-1,3-galactosyltransferase 1)
- UGCG (UDP-glucose ceramide glucosyltransferase)
- PLOD2 (procollagen-lysine,2-oxoglutarate 5-dioxygenase 2)
- SRP54 (signal recognition particle 54)
- PDIA6 (protein disulfide isomerase family A member 6)
- CSNK1A1 (casein kinase 1 alpha 1)
- NOP58 (NOP58 ribonucleoprotein)
- ID3 (inhibitor of DNA binding 3)
- PLS3 (plastin 3)
- TAPBP (TAP binding protein)
- FTL (ferritin light chain)
- NR4A2 (nuclear receptor subfamily 4 group A member 2)
- ATP5F1B (ATP synthase F1 subunit beta)
- CLINT1 (clathrin interactor 1)
- KCNN4 (potassium calcium-activated channel subfamily N member 4)
- PIK3R1 (phosphoinositide-3-kinase regulatory subunit 1)
- ZC3H15 (zinc finger CCCH-type containing 15)
- EFNA5 (ephrin A5)
- NAP1L1 (nucleosome assembly protein 1 like 1)
- PLCB1 (phospholipase C beta 1)
- RPL35 (ribosomal protein L35)
- EEF2 (eukaryotic translation elongation factor 2)
- CXCL8 (C-X-C motif chemokine ligand 8)
- HSPD1 (heat shock protein family D (Hsp60) member 1)
- USP3 (ubiquitin specific peptidase 3)
- PELI1 (pellino E3 ubiquitin protein ligase 1)
- CBX1 (chromobox 1)
- ACBD3 (acyl-CoA binding domain containing 3)
- PEG10 (paternally expressed 10)
- HIF1A (hypoxia inducible factor 1 subunit alpha)
- ASPH (aspartate beta-hydroxylase)
- HILPDA (hypoxia inducible lipid droplet associated)
- WDR45B (WD repeat domain 45B)
- UBE2D3 (ubiquitin conjugating enzyme E2 D3)
- RPL10A (ribosomal protein L10a)
- TIMP1 (TIMP metallopeptidase inhibitor 1)
- SEC24A (SEC24 homolog A, COPII component)
- PCBP2 (poly(rC) binding protein 2)
- RNF19A (ring finger protein 19A, RBR E3 ubiquitin protein ligase)
- P4HB (prolyl 4-hydroxylase subunit beta)
- TAX1BP1 (Tax1 binding protein 1)
- MIER1 (MIER1 transcriptional regulator)
- CCT6A (chaperonin containing TCP1 subunit 6A)
- SET (SET nuclear proto-oncogene)
- NPEPPS (aminopeptidase puromycin sensitive)
- KIF3B (kinesin family member 3B)
- PTMS (parathymosin)
- NUP58 (nucleoporin 58)
- PCM1 (pericentriolar material 1)
- HSPA9 (heat shock protein family A (Hsp70) member 9)
- ANP32E (acidic nuclear phosphoprotein 32 family member E)
- SEC24D (SEC24 homolog D, COPII component)
- NCOR1 (nuclear receptor corepressor 1)
- CBX3 (chromobox 3)
- RPL4 (ribosomal protein L4)
- ZC3HAV1 (zinc finger CCCH-type containing, antiviral 1)
- PRRC1 (proline rich coiled-coil 1)
- AP3B1 (adaptor related protein complex 3 subunit beta 1)
